# AFF1

Organism: Homo sapiens
Source: CM4AI KOLF21J CRISPRi Gene Perturbation Atlas, Harmonizome

Up-regulated genes (245):
KRTAP5-7, MAB21L3, RGS8, CCL24, GPRC5A, NLRC3, PRR4, WDR5, CCR6, STIMATE, TNIK, KLF1, CSGALNACT1, GML, NHLRC2, GUCY1A1, SPATA31G1, SDHC, ORM2, PLA2G5, GHRH, POU3F4, LCAT, RTL1, RNF183,
ERVW-1, ADRA2A, SIGLEC5, SERPINB11, GSTT2B, USP40, PCDHAC2, PRM2, MAGED4, KCNK4, IHO1, ZNF804B, ATP1A4, TPRKB, CATSPER3, CMTM2, MROH2A, GARIN6, RTP3, AKR1B15, AREG, NPC1L1, LRG1, SIPA1L2, DND1,
IER5L, SMPD1, EVI2A, FYB1, CHRFAM7A, CILK1, CTDP1, BFSP2, MYL2, FAM25A, SLC67A1, TMEM235, SEPTIN14, PCDHGA3, KMO, ARL5C, TAS2R13, RLBP1, HCRTR2, NOL7, DLX4, RGS11, RGS5, TMIGD3, MMAB,
KIRREL2, LTB4R2, H4C14, LRRC63, C20orf204, SMIM38, RSPO1, PRSS12, LGALS4, EIF2B2, GRM6, HES4, WNT16, WNT7B, GRID2, ARHGAP36, P2RX3, ITPKA, HBP1, FAM167A, TBC1D10C, LMOD2, TBC1D14, BBS2, SLC39A2,
PRKCQ, CLCA1, RMP24, ZIC4, CCR4, WFDC13, LCN2, RHCG, OTUD5, LIX1, C22orf31, LHX3, CFAP107, EFCC1, CD160, STON2, SLC7A9, S100A5, ZNF559, ZNF501, CCDC170, ALDH18A1, NOP58, TMEM88, CLEC1A,
POU4F1, SCGB1A1, CLDN14, SLC6A4, GNRH2, MBTD1, PIK3CD, ICAM2, PPP1R27, CLDN16, CDKL5, KRT15, AJM1, ADAT3, TNR, DMBX1, SLC25A45, DERPC, GATA4, ACR, IL33, KCNJ1, PVRIG, KCNT1, GLOD5,
LORICRIN, ST18, RNF224, MS4A4A, HIC1, ANKS4B, DOK7, OCA2, ASB10, RCC1, C18orf63, COL6A5, WNT3A, UGT1A6, ZNF230, ERFL, CYRIB, TUBB8, LVRN, GLRA3, MUC1, TM4SF19, EREG, CFAP61, NBPF19,
SLAMF7, IMPG2, ACY3, RUFY3, NECTIN4, FAM163A, ITGBL1, RUFY4, MYH7, LIPN, TMEM217, RPL3L, CDSN, PRG2, GIPR, HORMAD1, PASD1, CTAGE4, CDC42EP4, BSND, IRX1, MAGEB1, INSYN1, KBTBD8, TAS2R46,
OR52H1, NAALADL2, GRAPL, NUTM2A, ACSM2A, FMO1, BMP3, TAFA3, CCNI2, NSG2, HTR6, SP100, MIPEP, TAS2R10, PCP2, H2BW2, PCDHGA4, KCNS1, CCDC27, BEND5, PCDHA3, CDKN2B, UCP3, RELB, SRRD,
NLRP1, GAL3ST2, BNC2, ALG10B, ADIRF, RMDN1, VXN, CPT1C, THSD1, H2BC3, TCAF1, URGCP, SIRPG, CDADC1, IFT80, KLHL33, NHLRC1, SYTL4, TPRN, PNKP
